Organism: Mus musculus
Source: Enrichr library RNAseq Automatic GEO Signatures Mouse
Set type: genes differentially expressed between conditions of a GEO RNA-seq study

Up-regulated or higher (250):
A830018L16Rik, Abca12, Acbd3, Adamts14, Adamtsl5, Adh7, Anxa5, Ap2s1, Apobec1, Arap2, Arf4, Arid5a, Arl1, Arpc1b, Atf3, Atf4, Atf5, Atp1b1, Atp6v0b, Aup1, B2m, B4galt5, Baiap2l1, Bbc3, Btg2,
C1qa, C1qb, C1qc, C1ql2, C1qtnf3, C1qtnf4, Cadps, Ccn1, Cd163, Cd44, Cd83, Cd9, Cda, Cdc34, Cdr2l, Cebpb, Chac1, Chchd2, Chpf2, Cib1, Cited4, Clic1, Clic5, Clta, Copb2,
Cope, Coq10b, Cox6a1, Cox6a2, Cox8a, Coxfa4l3, Creb3, Creb5, Creg1, Csf1, Ctsh, Cxcl1, Cxcl10, Cystm1, D030025P21Rik, Dcbld2, Defb36, Dhx57, Dusp3, Dusp6, Dusp8, Dyrk3, Edf1, Edn1, Eif2ak3,
Eif4ebp1, Emb, Epha2, Esyt3, Fabp3, Fam114a1, Fam98a, Fez2, Fjx1, Fkbp1a, Flot1, Folr1, Fstl3, Ftl1, Furin, Gabarap, Gadd45a, Gadd45b, Gas2l1, Gch1, Gdf15, Gm4459, Gm7334, Gm7666, Golt1b,
Gorasp2, Gpr39, Grpel1, Gstm3, H2-D1, H2-K1, Hcrtr2, Hmg20b, Hrk, Hspb1, Hspb8, Ift20, Il4ra, Ildr2, Insc, Itga6, Itgam, Jdp2, Junb, Kcna6, Kcnk13, Kcnk6, Kdelr2, Klf6, Klhl30,
Krt8, Lgals3, Lgmn, Lgr5, Lonp1, Lrp8, Lrrc59, Ltbp1, Ltbp2, Mab21l3, Map1b, Mcam, Meox1, Mfsd6, Mgp, Mical1, Mrps23, Mt1, Mtmr11, Mybpc3, Myl12a, Myof, Myoz2, Myzap, Nes,
Neurl3, Nfil3, Nfkbia, Nt5e, Nudt18, Nudt19, Odc1, Ost4, Ostc, Ostf1, Pam, Panx1, Pappa, Pde2a, Pdia5, Pdlim1, Pdlim7, Pea15a, Plaat3, Plac9, Plat, Plcd1, Plpbp, Pmm1, Prxl2c,
Psmd8, Rab32, Rabac1, Rasl10a, Rbp1, Rcn1, Rcn3, Rdh10, Rhbdf2, Rhob, Rhoc, Rrad, Rras, Rras2, Sdc4, Sec13, Sec22b, Sec61b, Selenom, Sema3b, Serf2, Serp1, Serpine2, Sf3b5, Sh3gl3,
Shc4, Shisa8, Slc17a9, Slc27a6, Slc30a1, Slc39a13, Slc39a7, Slc40a1, Slc7a6, Smim45, Smpdl3a, Snx7, Spring1, Spsb4, Sqstm1, Srrm4, Srxn1, Stt3a, Syt12, Syt14, Syt7, Tagln, Tagln2, Tax1bp3, Tbrg1,
Tes, Tesc, Tgm2, Timm10b, Timm23, Timp1, Tinagl1, Tmem71, Tmod1, Tmsb4x, Tnfrsf12a, Tnip1, Tor3a, Tpsab1, Trib3, Tspo, Ttyh2, Tubb2b, Uchl1, Uqcrq, Vwde, Wnt11, Xbp1, Yif1b, Yipf5

Down-regulated or lower (250):
Plin1 Col25a1 Fbxo32 Trim62 Steap3 Flt3 Igdcc3 Pnkd Adgrl1 Tmprss13 Lama3 Unc13b Hecw2 Tgif2 Ece1 Nipal1 Sytl4 Smad7 Pipox Slc5a3 Fgf13 Klkb1 Kcnh1 Cracd St8sia1
Atp1b2 Atad2 Erbb2 Ctnna2 Zfp618 Nectin1 Nrm Cdc6 Sephs1 Map2k6 Zdhhc21 Acan D430041D05Rik Arid4b Sfrp4 Spmip4 Adnp Slc10a4-ps Miox Tbata 1110032F04Rik Capn5 Bahcc1 Cadm1 Pacc1
Rbmyf9 Frmd4a Pla2g5 Peg10 AW822252 Tent5c Ggps1 Bcar3 Ticrr Spire2 Serpina5 Pank1 Pde8b Hpcal4 Zfp41 Gsg1l Pcmtd2 Zcchc12 St8sia2 Pak3 Aldh5a1 Aldh1a7 Srgap3 Slc13a2 Dnaaf1
Gm14452 Akr1b7 Rnf144b Kcne1 Chp2 Hs6st2 Cebpa Hhip Gja1 Asic4 Slfn9 Chaf1a Gata6 Enpp2 Frem3 Arrdc3 Plekhg4 Grhl3 Zc3h7b Slc25a42 Ppp1r26 Cited2 Fam222a Gm14569 Csrnp3
Cnmd Pank3 Slc38a3 Bmerb1 Ass1 Grem2 Itpka Ptch1 Rps6ka6 Tgfa Sh2d4a Mthfd1 Nr5a1 Gldn Rhox8 Cfap97 Scara5 Gdnf Tafa5 Pcsk6 Zc3hav1 Extl1 Lpl Osbpl11 Tlcd3b
Osbpl1a Rtn4r Mbp Etd Phf13 Bcan Cntn4 Epb41l3 Smim1 Tox Dag1 Hsd17b1 Reep6 Acsbg1 Btbd3 Zfyve28 Slc25a45 Mcm7 Lrrn1 Sema3g Zfp398 Ccl17 Fbxo21 Ppp1r1b Zfp275
Shmt1 Pkdcc Suz12 Abat Zfp467 Kcns2 AF529169 Aass Trpc3 Rnf152 Mib1 Cxxc4 B4galt6 Enpep Cited1 Emilin3 Cep68 Nynrin Slf2 Gask1a Prdm11 C1galt1 Zkscan8 Cdan1 Klhl23
Mylk3 Chst10 Large2 Slc29a3 Scrn2 Vcpip1 Fndc5 Ppp1r16b Prkce Prkcb Cobll1 Dtna Xylb Ctc1 Stox2 Lrrc75b Rhobtb3 Dpysl4 Jam2 Smoc1 Crispld1 Sp4 Edar Arnt2 Gm17641
Plxnc1 Kitl Greb1 Doc2b Mtcl1 Aldh1a1 Fgf18 Cbln2 Rbl1 Rab11fip4 Zranb3 Esr2 Tspan15 Iqgap2 Bcl11b Cabp1 Adamts16 Msh3 Epdr1 Ankrd63 Ivd Ppat Zbtb39 Sin3a Bag4
Ky Flvcr2 Aqp12 C77370 Neo1 Hsd11b2 Rara Amhr2 Tef Sh3gl2 Pskh1 Kif1a Sack1f Cdca7l Masp1 Rtl6 Pnmt Hamp2 Elovl2 Casp8ap2 Xylt1 Acss1 Kcnt1 Pgap2 Dtl

Gene list: Temporal-Spatial Initial Determined Arid4B GSE84804 1
Study: GSE84804
